# clomipramine-6825

Organism: Homo sapiens
Source: Harmonizome dataset CMAP Signatures of Differentially Expressed Genes for Small Molecules
Set type: small molecule perturbation
Association: gene-small molecule associations by differential expression of gene following small molecule perturbation
Measurement: gene expression by microarray

Increased expression (99):
ADAM23, AKT2, ALDH1L1, ATF3, AZGP1, BCL2L10, BMP2K, CACNB1, CALCR, CDC42EP3, CDHR2, CLGN, CXCR4, DDIT3, DDX51, DDX60, DNAJB9, DRICH1, DUSP8, EFNB3, EFS, EGFL6, EGR1, EHBP1L1, FCMR,
FGF18, FLOT1, FOS, FRMD1, FUT6, FZD10, GABRR2, GNG3, GRK2, HGF, HPX, HSD17B11, HYAL3, HYMAI, IFIT1, IFIT2, IL22, IRS2, ISG20, JUN, KANSL1L, KCNK12, KCNQ3, KLF13, KLF2,
KLHL24, MAFF, MAGEC1, MALL, MAPK10, MAPK14, MAPK8IP3, MCF2L, MPL, MPZ, MUC3B, MYL4, NALF1, NDUFB8, NEAT1, NUDT7, OASL, OR1D2, OSGIN1, PCNX1, PGAP1, PHLDA1, PLEKHF1, PPARD, PPP1R15A,
PTGER2, RELB, RHCG, RND1, RNF125, RUSC2, SAMD9, SH3TC1, SLC24A1, SLC7A11, SLC7A8, SLCO2B1, SPOCK2, STAT6, TBL1Y, TEX15, TMEM63A, TNF, TUBA4B, VIPR1, WSCD1, ZCCHC24, ZFP36L2, ZNF76

Decreased expression (100):
A1CF, ACOT8, ADGRG2, ALPK1, ARHGDIB, ARHGDIG, ARHGEF26, ARRB2, ASPHD1, ATAD5, BAHD1, BRAF, C19orf73, C1orf35, CAMK1, CAMK1D, CCDC85C, CCNO, CDK3, CHKB, CLIP4, CNP, CORT, CYP17A1, DEAF1,
DGAT1, DNMT3A, DOC2A, EGFL7, EIF5A2, F2R, FAM169A, FAM184A, FOCAD, GLB1L2, GNB1L, GNG4, GNG7, GSTT4, HEATR3, IFI27, IFI6, IL20RA, IQSEC2, ITPRID2, KCTD20, KLHL25, KREMEN2, LCP1, LMNB1,
LOC100287590, MOCS3, MRM1, NABP2, NPIPB3, NR1H3, NRGN, NUBPL, PADI3, PC, PCSK7, PIGZ, PODXL2, POLR1B, POMT2, PP14571, PRF1, PRKAR1B, PRODH, RALGPS1, RCOR3, RIN1, RNASEL, S100A9, SAV1,
SGTA, SLC20A2, SLC25A23, SLC9A8, SMIM14, SSBP3, STAG3L4, TBC1D19, TCTN1, TMEM120B, TMEM121, TMEM209, TOM1, TTC33, TUBGCP5, USB1, USP5, VAX2, VWA1, ZBTB25, ZBTB39, ZBTB6, ZNF408, ZNF606, ZNF747
